# LJP009 A375 24H-dasatinib-10

Organism: Homo sapiens
Source: Enrichr library LINCS L1000 Chem Pert
Set type: genes differentially expressed after treatment with a drug or compound
Resource: https://clue.io/

Up-regulated or higher (77):
- MXRA5 (matrix remodeling associated 5)
- AKR1B1 (aldo-keto reductase family 1 member B)
- NUPR1 (nuclear protein 1, transcriptional regulator)
- ZMAT3 (zinc finger matrin-type 3)
- AMDHD2 (amidohydrolase domain containing 2)
- GOLGA8B (golgin A8 family member B)
- HLA-DMA (major histocompatibility complex, class II, DM alpha)
- FAHD2A (fumarylacetoacetate hydrolase domain containing 2A)
- AKR1C3 (aldo-keto reductase family 1 member C3)
- ITM2C (integral membrane protein 2C)
- NIPSNAP1 (nipsnap homolog 1)
- ANXA9 (annexin A9)
- DDX17 (DEAD-box helicase 17)
- CHI3L1 (chitinase 3 like 1)
- SULT1A1 (sulfotransferase family 1A member 1)
- DAB2 (DAB adaptor protein 2)
- SERF2 (small EDRK-rich factor 2)
- VAT1 (vesicle amine transport 1)
- UQCRQ (ubiquinol-cytochrome c reductase complex III subunit VII)
- GAB2 (GRB2 associated binding protein 2)
- SLC67A1 (solute carrier family 67 member 1)
- SQSTM1 (sequestosome 1)
- PSMB8 (proteasome 20S subunit beta 8)
- BST2 (bone marrow stromal cell antigen 2)
- ORAI3 (ORAI calcium release-activated calcium modulator 3)
- SPON1 (spondin 1)
- ST6GALNAC2 (ST6 N-acetylgalactosaminide alpha-2,6-sialyltransferase 2)
- PLEKHB1 (pleckstrin homology domain containing B1)
- ATP10B (ATPase phospholipid transporting 10B (putative))
- MTUS1 (microtubule associated scaffold protein 1)
- OPHN1 (oligophrenin 1)
- NRCAM (neuronal cell adhesion molecule)
- CFB (complement factor B)
- ASMTL (acetylserotonin O-methyltransferase like)
- FCGBP (Fc gamma binding protein)
- BHLHE41 (basic helix-loop-helix family member e41)
- MAPKAPK3 (MAPK activated protein kinase 3)
- CCL20 (C-C motif chemokine ligand 20)
- ZCCHC24 (zinc finger CCHC-type containing 24)
- XIST (X inactive specific transcript)
- SERPINF1 (serpin family F member 1)
- HNMT (histamine N-methyltransferase)
- ID4 (inhibitor of DNA binding 4)
- MXI1 (MAX interactor 1, dimerization protein)
- GPX2 (glutathione peroxidase 2)
- LIMK2 (LIM domain kinase 2)
- TSPAN31 (tetraspanin 31)
- SCCPDH (saccharopine dehydrogenase (putative))
- MEF2C (myocyte enhancer factor 2C)
- DMBT1 (deleted in malignant brain tumors 1)
- QPRT (quinolinate phosphoribosyltransferase)
- PAPSS2 (3'-phosphoadenosine 5'-phosphosulfate synthase 2)
- SELENOP (selenoprotein P)
- SHC1 (SHC adaptor protein 1)
- SEMA5A (semaphorin 5A)
- TPP1 (tripeptidyl peptidase 1)
- GOLGA8A (golgin A8 family member A)
- RPS27L (ribosomal protein S27 like)
- IGFBP2 (insulin like growth factor binding protein 2)
- BTBD3 (BTB domain containing 3)
- CTSA (cathepsin A)
- WIPI1 (WD repeat domain, phosphoinositide interacting 1)
- MVP (major vault protein)
- SCD5 (stearoyl-CoA desaturase 5)
- MEIS1 (Meis homeobox 1)
- MINDY1 (MINDY lysine 48 deubiquitinase 1)
- LGALS3BP (galectin 3 binding protein)
- ANXA4 (annexin A4)
- NEAT1 (nuclear paraspeckle assembly transcript 1)
- NCK2 (NCK adaptor protein 2)
- OLFM4 (olfactomedin 4)
- PLAAT4 (phospholipase A and acyltransferase 4)
- PRAF2 (PRA1 domain family member 2)
- H1-0 (H1.0 linker histone)
- GBP2 (guanylate binding protein 2)
- CXCL8 (C-X-C motif chemokine ligand 8)
- ADD3 (adducin 3)

Down-regulated or lower (120):
AMIGO2 ANP32E ANXA3 AQP3 BAZ1A BIRC5 BPHL BUB3 CCN1 CCNA2 CCNB2 CCND1 CCNE2 CCNF CD24 CDC20 CDC42 CENPU CEP55 CKS1B CKS2 COL6A1 COL6A2 COTL1 CSE1L
CSTA DCK DDX3Y DEK DLGAP5 DPT DTL DUSP6 EBP EFEMP1 EFHD2 EPHA2 FABP4 FABP5 FGFR1 FKBP11 FOSL1 FSCN1 GALNT14 GCH1 GEM GINS2 H2AZ1 HBEGF HES1
HMGA2 HMGB2 HOPX HSP90AA1 HSPA8 HSPD1 HSPH1 IER3 IGFBP7 IGHM IGL IVNS1ABP KIF14 KIF20A KLF10 KPNA2 KRT13 LMNB1 LTF MAFF MELK MMP9 MTCL1 MYBL1 NETO2
ODC1 ORC1 PAICS PCLAF PDLIM1 PFKP PLAUR PLK1 PNP POLE2 PWP1 RACGAP1 RAD23B RAN RRM2 S100A10 S100A12 S100A2 S100A8 S100A9 SERPINB2 SFPQ SFRP1 SHCBP1 SNRPA1
SNRPB SNRPE SOX11 SRP72 STK17A STMN1 TACC1 TACSTD2 TCERG1 TDG TFF3 TGFBR2 TMPO TOP2A TRIP13 TUBB2A TYMS UBE2C YKT6 ZMYM2
